Organism: Homo sapiens
Source: Enrichr library LINCS L1000 Chem Pert
Set type: genes differentially expressed after treatment with a drug or compound
Resource: https://clue.io/

Up-regulated or higher (64):
- ABCD3 (ATP binding cassette subfamily D member 3)
- ACTL7A (actin like 7A)
- ADD3 (adducin 3)
- ADH5 (alcohol dehydrogenase 5 (class III), chi polypeptide)
- AKAP9 (A-kinase anchoring protein 9)
- AKR1C1 (aldo-keto reductase family 1 member C1)
- AMOT (angiomotin)
- AMT (aminomethyltransferase)
- AMZ2 (archaelysin family metallopeptidase 2)
- APLNR (apelin receptor)
- APOC4 (apolipoprotein C4)
- APOD (apolipoprotein D)
- APOF (apolipoprotein F)
- ART3 (ADP-ribosyltransferase 3 (inactive))
- ASGR2 (asialoglycoprotein receptor 2)
- ASH1L (ASH1 like histone lysine methyltransferase)
- ASPH (aspartate beta-hydroxylase)
- ASRGL1 (asparaginase and isoaspartyl peptidase 1)
- ATP8B2 (ATPase phospholipid transporting 8B2)
- ATP9A (ATPase phospholipid transporting 9A)
- ATXN7L1 (ataxin 7 like 1)
- AURKA (aurora kinase A)
- B4GALT7 (beta-1,4-galactosyltransferase 7)
- BABAM2 (BRISC and BRCA1 A complex member 2)
- BCAT2 (branched chain amino acid transaminase 2)
- BRCA2 (BRCA2 DNA repair associated)
- BTF3P11 (basic transcription factor 3 pseudogene 11)
- C1orf56 (chromosome 1 open reading frame 56)
- CACYBP (calcyclin binding protein)
- CALCRL (calcitonin receptor like receptor)
- CASKIN2 (CASK interacting protein 2)
- CASP6 (caspase 6)
- CBLL1 (Cbl proto-oncogene like 1)
- CCL22 (C-C motif chemokine ligand 22)
- CDHR1 (cadherin related family member 1)
- CDO1 (cysteine dioxygenase type 1)
- CRB1 (crumbs cell polarity complex component 1)
- CRY2 (cryptochrome circadian regulator 2)
- DAG1 (dystroglycan 1)
- ERLIN1 (ER lipid raft associated 1)
- FBXO38 (F-box protein 38)
- GABRP (gamma-aminobutyric acid type A receptor subunit pi)
- GEMIN4 (gem nuclear organelle associated protein 4)
- GRM4 (glutamate metabotropic receptor 4)
- GRTP1 (growth hormone regulated TBC protein 1)
- HESX1 (HESX homeobox 1)
- HNRNPL (heterogeneous nuclear ribonucleoprotein L)
- ISL1 (ISL LIM homeobox 1)
- LINC00574 (long independently transcribed non-coding RNA 574)
- MALT1 (MALT1 paracaspase)
- MBNL2 (muscleblind like splicing regulator 2)
- MTF2 (metal response element binding transcription factor 2)
- NOSIP (nitric oxide synthase interacting protein)
- NR0B1 (nuclear receptor subfamily 0 group B member 1)
- NR3C2 (nuclear receptor subfamily 3 group C member 2)
- PKIG (cAMP-dependent protein kinase inhibitor gamma)
- PLEKHH3 (pleckstrin homology, MyTH4 and FERM domain containing H3)
- PROS1 (protein S)
- RAB27A (RAB27A, member RAS oncogene family)
- SDHAF3 (succinate dehydrogenase complex assembly factor 3)
- SMC3 (structural maintenance of chromosomes 3)
- SNCA (synuclein alpha)
- TATDN2 (TatD DNase domain containing 2)
- TLCD3A (TLC domain containing 3A)

Down-regulated or lower (122):
AASS ABCA5 ABCA6 ACAA2 ACSBG1 ACTG1 ADAM23 ADAR ADRA1A AHCYL2 AK2 AKR1B1 ALG12 ALX3 AMACR AOX1 AP1M2 AQP1 ARHGAP25 ARHGAP33 ARHGEF18 ARID4B ARL4D ASIC2 ATP11A
ATP2B1 ATP2B4 ATP6V1C1 ATXN2L BAHCC1 BBIP1 BCL2L10 BCLAF1 BLTP1 CA4 CALY CAPG CAPN10 CARMIL1 CCDC30 CCHCR1 CCL19 CCL5 CCR9 CDC40 CEND1 CEP131 CEP76 CHD8 CHMP1B
CLEC7A CLN5 CLN8 COPS7B COPS8 COPZ1 CTNNAL1 CUL9 DOC2B DPP6 DTNA DUSP6 DYRK1B EHMT1 EIF5A ENDOU EXT1 FAM149B1 FAM153A FCGR2C FDFT1 FGD1 FGF5 FUT9 GABPB1
GAS2 GHRHR GLRX GRM2 GTF3C2 GTSE1 HAVCR1 HBB HCN2 HDAC6 HLA-DMA HNRNPAB HTR5A ICOS IL16 IREB2 JPT2 KRIT1 LAMA2 LINC01565 LPGAT1 MBOAT7 MLEC MTCL1 NALF1
NIPSNAP1 NPC1 NPR1 PEA15 PPIL2 PPP1CA PRAF2 PRKCI PRL PTPN18 RAC2 RAP2C REEP5 RUVBL1 SESN1 SFN SH3BP5 SMNDC1 TEX264 UBE2C URI1 ZNF148

Gene list: CPC006 HCT116 6H-BRD-K57080016-80.0
